Organism: Homo sapiens
Source: KEA3, kinase perturbations GEO library
Content: genes that change after a single kinase is perturbed (GEO study)

Genes (290):
DNAJA1, MT1X, SDHAF3, USP1, LMO2, OAZ1, PPP3CA, MT1F, NOP58, CEACAM6, PPA1, EIF3D, RPLP0P6, PPP1CC, FKBP5, CIAO2A, SDHD, RPLP0, RPL3, AK2, RPS6, PNP, SLC25A32, CLC, RPS2,
NPM1, UBA2, IRS2, TMEM45A, TOMM7, BASP1, SUMO3, RPL26, DBF4, SPCS1, GTSF1, PM20D2, FAM216A, ACTG1, RPL36A, UCHL3, CSE1L, CBX3, HINT1, MYCBP2, STOML2, SIGMAR1, SUMO2, PIP4P2, ODC1,
PPIL1, DUT, RAB10, PALM2AKAP2, EIF3E, NUCLEOLIN, AMD1, PAICS, GPI, MTARC1, CSTA, RBBP7, SPIN4, ALDH18A1, RAN, P4HB, ABCB10, RPS14P3, YWHAB, SERPINB2, RPL6, RPS5, MT1H, RPL13A, POGLUT2,
PTDSS1, EIF3CL, SET, GNB4, MRPL36, NOLC1, BEX1, DDX39A, DYNLT1, PLAC8, RPL9, SRP72, METTL9, B4GALT5, DEK, HSPE1, TUBA1C, MTDH, MIR1244-3, TDRD7, FAM162A, ARPC2, ADSL, AFG3L2, H2AZ1,
RUBCNL, RPL18AP3, HMGN4, KARS1, ZNG1A, GPR160, YWHAQ, HNRNPR, SNRPD2, RPL7A, LSM4, RNASE2, CHI3L1, MT1HL1, SLBP, RPL4, MT1G, SELENOF, TMEM123, MT-CO3, PABPC3, ST13, IMPDH2, ATP5MC3, DHRS9,
ARPC5, ATP5PB, AP3S1, MPO, S100A9, RBPJ, MT-ND6, S100A8, IFRD2, LOC100505584, SLC38A1, ATP5PD, CCNG1, ISCU, MAD2L1, RPL10A, POLR2G, HSPB1, ADD3, RPL29, EMB, HSPA9, ATP5MC1, TATDN1, CYFIP2,
RPS8, S100P, MTHFD2, RPL36, MZT2A, RPL23, RPIA, HDAC1, POLD2, DEFA4, PTMAP5, NORAD, DEFB1, YBX3, BTF3, UQCRC1, PRDX6, CKAP4, MRPL47, SLPI, CDV3, TUBA4A, RPS3A, MCM6, GALNT7,
PYGL, GSTP1, EEF1B2, SRI, SSB, RPS25, BEX3, NAXE, EBPL, ISOC1, CREG1, EIF3K, GBE1, RFLNB, SLC39A10, BZW2, SPCS2P4, AKR7A2, TXNDC5, IARS1, XPOT, ATP6V1F, GCSHP5, NCOA4, SF3B5,
ICAM3, TCP1, MICU2, PCLAF, PTMA, MT1E, GPAT2, UQCRC2, RPS29, ATIC, C12orf75, TIMCC, TNFAIP8, UQCRFS1, SYPL1, FBL, SLC25A5, CORO1A, MYC, CTSG, TP53BP2, RPL5, HMGN1, MS4A3, LOC100507328,
RPL7, ME2, TUBA1A, MTHFD1, PARP1, LDHA, TFRC, LYZ, GYG1, CSDE1, RPL41, OIP5-AS1, PGM2, PHB2, CCL5, GINS1, RPL12, COX5A, NME1, GGCT, CMSS1, MRPL3, LOC728825, MRPL33, OAT,
LOC100507625, ATP5ME, CKS1B, PROK2, STARD7, MNDA, ILF2, MIF, BMI1, PSMG1, RPL34, SNX10, PHACTR3, WDR82, UBE2F, MSN, QARS, PSPH, BTBD1, GOLGA8H, COX7A2, BOLA3, NUDT19, MCM2, RPL22L1,
C1QBP, PKM, GJB2, LDHB, CAT, RPL24, KBTBD11, MT2A, DDX21, CUTA, PPT1, TUBA1B, FDFT1, RPL14, UBE2E3

Set: STK33 KNOCKDOWN HUMAN GSE15151 SAMPLE 1889
